Compound: pioglitazone
Species: Homo sapiens
Database: DSigDB
Evidence: expression signature from Connectivity Map microarrays

Down in PC3 cells (22):
- CXCL1 (C-X-C motif chemokine ligand 1)
- PLAT (plasminogen activator, tissue type)
- CCN2 (cellular communication network factor 2)
- TRIB2 (tribbles pseudokinase 2)
- SPRY1 (sprouty RTK signaling antagonist 1)
- PLK2 (polo like kinase 2)
- TGFB2 (transforming growth factor beta 2)
- SEL1L2 (SEL1L2 adaptor subunit of SYVN1 ubiquitin ligase)
- CXCL8 (C-X-C motif chemokine ligand 8)
- COL5A2 (collagen type V alpha 2 chain)
- PLAU (plasminogen activator, urokinase)
- GRPR (gastrin releasing peptide receptor)
- SOX9 (SRY-box transcription factor 9)
- MET (MET proto-oncogene, receptor tyrosine kinase)
- CCN1 (cellular communication network factor 1)
- GPR37 (G protein-coupled receptor 37)
- FZD8 (frizzled class receptor 8)
- ARID5B (AT-rich interaction domain 5B)
- PLEC (plectin)
- IL18 (interleukin 18)
- PLPP3 (phospholipid phosphatase 3)
- ABI3BP (ABI family member 3 binding protein)

Up in PC3 cells (49):
CCNA1, CDH7, AMIGO2, CITED2, ATP10A, RBPMS, RHOB, TNFRSF21, SCN9A, ARHGAP26, SIK1, RGS4, SLC30A1, OAS1, FABP4, BHLHE41, SDC2, RHOF, DTX4, CHST11, PRKCD, JUN, SORBS1, NFE2L3, MYC,
IL1B, WT1, PRELID3B, G0S2, MAP4K3, KLF5, ELOVL4, HS3ST3A1, LAMA4, PHLDA3, CPT1A, LYPD3, IRS2, ADCY1, AQP3, PTGES, KLF4, TFF2, ADM, LPIN1, SIM2, FA2H, ANGPTL4, PLIN2
